Set: Octopamine
Species: Homo sapiens
Database: Enrichr library LINCS L1000 Chem Pert Consensus Sigs
Set type: genes differentially expressed after treatment with a drug or compound
Resource: https://maayanlab.cloud/sigcom-lincs/#/Download

Up-regulated or higher (248):
RHOBTB3, P2RY13, PLBD1, GUK1, ITGAE, ANXA6, CCL4, ALDH5A1, SERPINA3, OLFM1, RASGRP1, TSPAN7, MSRB2, FCGR2B, TMEM45A, CYP4F3, ZNF512B, MAP7, UBQLN2, MYO1F, CXCL9, ENPP1, HPRT1, COX17, MS4A6A,
MAFB, GZMA, CP, COPS7A, GLO1, ARHGEF9, RNASE6, COL10A1, SUPT3H, KLF2, RNASE2, ALOX5AP, NFIB, SAMHD1, ACTN1, ALG5, CD2, SSR4, GATM, ANP32E, BHMT2, CXCL14, NFATC3, AIF1, GIMAP6,
CD8A, SRPRB, BEX3, CTNND2, SULT2A1, ADGRF5, ISOC1, AZU1, IL32, NKG7, S100A9, PTPRC, ZNF586, LYZ, MICAL2, GSTT1, DSC2, MMP12, ASCL1, ANGPTL2, BEX1, SLC2A10, PAX6, EBNA1BP2, SLC25A15,
SLC39A14, SEC62, SLC27A2, GZMH, SDC2, MXRA7, FXN, CEACAM8, STK26, LST1, E2F3, CLC, DNAJC12, COBLL1, DCLK1, FCN1, MMP9, RBKS, DCUN1D4, CANT1, HNMT, PCSK1N, PAH, TATDN2, IFRD2,
CALML5, HPD, CEACAM1, VAPB, BPHL, SNX10, FAM169A, SERPINF1, PLK1, PON3, PIPOX, MTERF3, FCGR2A, FHL1, CCR1, F5, SYT1, IFI44L, TSPAN12, FBP1, COL18A1, QPRT, SERPINF2, FGL2, CLIC3,
ENAH, CAP1, GCH1, QKI, SPART, PPP2R5C, CHGB, MXRA5, ABAT, GNAS, CEACAM6, ETNPPL, TGFB1, CAST, S100A8, CCR5, CST7, SLC39A8, SPTSSA, ERBB2, RHOB, KIT, CYBB, NID1, EFHD1,
LMO3, FRY, SH3GL2, FCER1G, BMP2, SERPINB1, CDO1, AMIGO2, TUBB2B, PUS7, GBP2, NEDD9, TYROBP, ITGB2, IL1RN, C5AR1, CDR2, RUVBL1, SOBP, PIGP, GLUL, S100A12, HCK, C1QA, RAB14,
USP6NL, MRPL57, CHD7, CCR2, ZMYM2, ACAA2, ELANE, PLIN2, FCGR2C, KANK1, SAMD4A, NFKBIB, C3AR1, GMFG, WDR7, KDM5D, PCOLCE2, GZMB, MAP3K5, TENT5A, TNFSF13, IFITM1, POLR2I, BPI, IGFBP5,
RNASE3, CERK, QDPR, AQP3, NUAK1, PLPBP, NEBL, CXCL11, ODAM, PGAM1, SLC19A1, TLR4, CEMIP2, CDA, ASPN, SULF1, REEP5, TOX3, ACKR3, ADGRE5, KLHL23, IVD, IL10RA, FCER1A, CCL8,
SMCO4, TBC1D1, CD14, ICAM2, NELL2, CPE, GYG1, TCAF1, TMEM176B, CHST15, SERPINA1, SUV39H1, S100P, ID3, MCTP1, TRPS1, LEPROT, ANOS1, CXCL10, PEBP1, S100A2, SULT1A1, GBP1

Down-regulated or lower (247):
NBL1, KANK2, GDF15, DAZL, PRAME, SPON2, SFRP1, ADGRG2, EVC, KLK11, CASK, NPIPB3, TBX2, FOXG1, DIP2A, C7, LOXL2, TRPM4, FN1, WDTC1, KDM6A, FUCA1, FUT2, SPINK1, STC2,
LRRC17, SRPX, FADS3, IPO13, GSTT2, CHST1, FAM111A, GALNT12, IGFBP6, SERPINE2, ISLR, CCL21, SCD5, TOMM34, TRIP12, ACLY, ANPEP, EPHA3, TRIM38, WIPI2, HAUS2, GUSB, ZNF160, SGK1, MS4A1,
PTPRG, MAGEA12, GULP1, PLIN3, GAS7, LDHB, COL4A5, ZNF721, F2RL1, NTS, PAEP, MME, CHAC1, PRUNE2, COL9A3, IL1R1, CKS2, TFPI2, DHRS2, REG1A, GOLM1, APOD, ETV1, PROCR, AFF1,
OTUB1, MEIS1, FABP5, KHDRBS3, GSTP1, PUF60, CDKN1C, TMPRSS2, GAS1, LGR5, FBXW12, SOAT1, LPAR1, CCNB1, TMEM131, ZNF611, NYNRIN, PTPRM, FBN2, MUC4, EYA2, DLD, TNFRSF21, GYPC, MAGEA3,
NLRP2, CYP1B1, UPK1B, PTPRD, CAV1, SMARCD3, CLIC5, FOXF1, ATF3, ELF3, SCGB2A1, ABCC4, MRPS16, CIAO3, CRAT, RASA1, CNOT4, CLCN7, RGS1, GOLGA8A, GLB1L2, DEFB1, FOXD1, RLN1, TMC5,
BAD, FGB, ADD3, COBL, ACACA, NPDC1, DNAH7, TCF7, ANXA1, SEMA6A, ALDH1A3, SLC44A4, NPEPL1, TBPL1, IL15, HMGB3, DYNC1H1, DCT, ATG3, SCGB1D2, CPM, NCAPD2, FAM107A, SEMA5A, HOMER3,
NOTCH2NLA, WT1, OSER1, GDE1, MAGEB2, MFSD12, NISCH, MYRF, SERINC5, MFAP4, EML3, GNG11, NDP, TKTL1, CFAP69, NIPAL3, PHIP, PSMD2, WDR91, FAM53C, VPS16, AKR1B1, PRSS12, GALNT7, PIK3C2B,
FASN, NFKB2, ST14, RERE, ATG14, GRB7, C3, NNMT, GNG12, NAV3, TNC, PTN, LCN2, CSE1L, MSLN, KLK6, LGALS3, ADA, TLE4, USP7, MAGEA6, NPY, IARS2, MAGEA1, ATP8B1,
ALDH1A2, PDGFRA, SVEP1, UCHL1, KLHDC2, TWIST1, SMC1A, UBE2S, MOXD1, HMG20B, MDK, CPA2, BCHE, RUFY3, PCNA, TPST1, STXBP6, TCF21, GEM, OR51E2, IGF2BP3, ADAMTS1, LRIG1, NCAPD3, TECR,
LAMB1, STEAP1, SGCB, WFDC2, SSX1, SOX17, SCGB1A1, CTBP2, CYBRD1, PCDH17, MSMB, UFD1, GLA, AKR1C2, HOXC6, SEMA3C, PROM1, OAT, RIPK4, GPNMB, GHR, CTSA
